# Genes Up-Regulated In Htt-N171-82Q Changed Genes In Rat Striatal Neurons GSE1918

Organism: Homo sapiens
Source: Enrichr library HDSigDB Human 2021
Set type: gene signatures collected for Huntington's disease research
Resource: https://www.hdinhd.org/

Genes (120):
A2M AATF ACY1 ALDH1A1 ANTKMT ANXA1 ANXA5 APOBEC1 ASNS BBLN C1S CALB1 CCNB1 CCNC CDH22 CDK5RAP2 CDKN1A CEBPD CKS2 COX16 CP CPEB1 CRYM DDRGK1 DHX36
DPM1 DUSP6 DYRK1A EFHD1 EIF2B5 EXOC7 F3 FAM174C FMC1 FMC1-LUC7L2 FRMD8 FRMD8P1 GADD45A GATAD1 GLMN GOSR1 GPNMB H2AC18 H2AC19 H2AC4 H2AC8 HMOX1 HOPX HSPA1A HSPA1B
HSPB1 HTRA1 IFITM1 IFITM2 IFITM3 IGFBP2 IGFBP7 LAPTM4B LGALS1 LHFPL2 LIX1L LRP10 LYNX1 LYNX1-SLURP2 METRN MKLN1 MSRB1 NES NFYC NMT1 NOL3 NPR2 NQO1 NUBP2 OAF
PAPOLA PAXBP1 PDLIM7 PDPN PDZD11 PLAT PMP22 PRDX6 PREPL PRR13 PTRHD1 PYGM RAMP2 RBP1 REEP6 S100A10 S100A13 S100A4 SC5D SCN7A SEC13 SEPTIN9 SERPING1 SIN3B SLC13A3
SLC16A1 SLC22A3 SLC38A3 SLC7A3 SON SRSF9 STK3 SUV39H1 TCTA TIMM10B TIMP1 TMBIM1 TMEM176A TMEM176B TNFRSF1A U2SURP VIM VPS37A YIPF4 ZRANB2

Study: GSE1918
